# PDIK1L

Organism: Homo sapiens
Source: CM4AI KOLF21J CRISPRi Gene Perturbation Atlas, Harmonizome

Up-regulated genes (249):
A1CF, AANAT, ACKR3, ACKR5, ACTR3C, ADAM29, ADIRF, ADRA1D, AKR7A3, ALDH8A1, ALLC, ALOX5AP, AMTN, ANP32E, ARL5C, ARMS2, ART4, ASB9, ASCC3, ASCL2, ATF6, ATG16L2, ATXN2L, AWAT1, BCL9,
BDKRB1, BFSP2, C11orf87, C16orf78, C2CD4B, C3orf22, C6orf163, C9orf152, CALHM1, CAMK2N1, CBLN3, CCDC200, CCDC97, CD8A, CDC25C, CELA3B, CFAP141, CFAP99, CIMAP1D, CIMIP1, CLDN34, CLEC6A, CLIC2, CNFN, CNR2,
COMMD5, CPHXL2, CPSF1, CRHR1, CST1, CTNNA1, CXorf65, CYP4F22, DCC, DCTN6, DRC5, DRD2, EBF2, EBF3, EFCAB12, EFHB, EIF2AK1, ELOVL3, EOMES, ERI3, EZHIP, FAM163A, FAM3B, FAM50A, FCRLB,
FMOD, FZD2, GABRA4, GARIN1A, GDF9, GFAP, GGTA1, GLIPR2, GLRA3, GMFG, GNGT2, GOLGA6L10, GOLGA7B, GPR26, GRAMD1C, GRM6, GUCA1C, HACD2, HAMP, HAS1, HBG2, HDAC5, HIVEP3, HLX, HORMAD1,
HP, HSPA1L, HTR3E, HTRA4, IGFL2, IGIP, IKZF5, INPP4A, INSL6, ISLR2, KIF19, KLHDC8A, KLHL10, KRTAP10-8, KRTAP4-9, LAMB3, LAX1, LBHD1, LIN28A, LMBRD2, LRRC70, LRRIQ4, LTB, LY6H, MAGIX,
MBD3L1, MCPH1, MGAT4D, MMAA, MMEL1, MMP15, MOGAT3, MSANTD1, MYOZ2, NANOS2, NCBP2, NCOA4, NCR3, NHLRC1, NKPD1, NKX6-1, NMT2, NPC2, NPY1R, NR2E3, NT5DC4, NUTM2F, OAZ3, OLA1, OPRL1,
OR2A1, OR2A5, OR2L2, OR4D1, OR56B1, PADI6, PALMD, PCDH8, PCDHAC2, PCDHB13, PCDHGA11, PDLIM4, PF4V1, PGLYRP4, PGPEP1, PKDCC, PLA2G5, PLPP2, PLXDC2, PNOC, PPP1R14A, PRB2, PRRX1, PSD2, PSKH2,
RASSF10, RAX2, REEP6, RFPL2, RIN1, RNF11, RPL36, RPL6, RTL9, SCN10A, SEPTIN12, SEPTIN14, SHISA9, SIGLEC15, SLC22A8, SLC31A2, SMG5, SMIM22, SMIM31, SMPD1, SMTNL2, SNRPD2, SNX4, SOX14, SPAG4,
SPATA6, SPMAP1, SPRR2F, STAB1, STOML3, SYTL4, TAB3, TAF7L, TANK, TAS2R19, TEF, TEX53, TFF2, TGM4, TM4SF1, TM4SF4, TMC2, TMEM132A, TMEM132E, TMEM52B, TMIE, TMIGD1, TMPRSS4, TMPRSS7, TNFAIP3,
TNFRSF10C, TNFRSF14, TPBGL, TPD52L2, TRAF3IP2, TRPM2, TRPM5, TRPV3, TRPV5, TRPV6, TSGA10IP, TULP2, UBA7, VPS28, VSTM2B, VSX1, WNT9B, YTHDF1, ZC3H11D, ZFTRAF1, ZNF561, ZNF575, ZNF705A, ZNF774
